Organism: Mus musculus
Source: Enrichr library Microbe Perturbations from GEO
Set type: genes differentially expressed after infection
Resource: http://www.ncbi.nlm.nih.gov/geo/

Up-regulated or higher (309):
1110006O24Rik, 1810064F22Rik, 2310057B04Rik, 2900017F05Rik, 2900046D03Rik, Dnaaf8, 4930480K02Rik, 4930500H12Rik, Tmem269, 4930556N09Rik, 4930578I06Rik, Ppp1r14bl, Taf7l2, 5330430B06Rik, 6430706D22Rik, 8030453O22Rik, 8030456M14Rik, S100a7l2, 9230112J17Rik, 9430053O09Rik, A230072C01Rik, A430105D02Rik, AA511254, Abca12, Abhd11,
Abi1, Acacb, Acer2, Acot13, Acot9, Acp1, Adam15, Adgrl3, Adrb3, Akt1, Aldh16a1, Aldoart2, Amn1, Amy2a4, Apba3, Apip, Armc10, Arnt2, Arpc1b, Arrdc2, Astx5, Atp1b3, Atraid, Bambi, BC002059,
Bcar3, Bex2, Bmf, Bok, Brd2, Brf2, C130081A10Rik, C1ql3, C3, C76555, C79240, C79685, C8a, C9, Gm36723, Cartpt, Cbx4, Ccny, Ccr1l1, Cd160, Cd93, Cdh11, Cdh7, Cdk19, Cdk2ap2,
Cdk3, Cdkn1b, Cenpc1, Cenpn, Cenpt, Chpf, Chrnb1, Cic, Cks1b, Cln3, Clxn, Col11a2, Col1a1, Cotl1, Cpeb1, Creb3l2, Csdc2, Cyba, Cyth3, D2Ertd112e, Dbh, Dcdc2a, Dcun1d2, Ddx1, Ddx3y,
Defa24, Dhx32, Dhx40, Drg2, Dusp16, Dvl1, Edn3, Eif2b1, Eif3h, Elovl5, Emc4, Eras, Esrp1, Eva1c, Fbxl3, Fbxo8, Fcer2a, Fez1, Fgg, Fhl2, Flot2, Flt1, Fosl2, Frg1, Fryl,
Ftcd, Fxr2, Gabarapl2, Gfm1, Gid4, Gltp, Gm10421, Gm12863, Gm13238, Gm17494, Gm2381, GM3120, GM3601, Eif1ad6, Gm3892, Gm9222, Gm9790, Gmpr2, Gnas, Golga7, Gpr101, Grik3, Gstt2, Gtf2f1, Hacd3,
Hdc, Hoxc9, Hsd3b6, Il17rd, Impa1, Ino80, Irf7, Isyna1, Itpripl1, Jade3, Jag2, Junb, Kcnj8, Kdelr1, Khdrbs3, Kitl, Klb, Klf13, Krcc1, Lamc1, Llgl1, Loricrin, Lrig2, Lsm14b, Ltf,
Mat1a, Mc3r, Med31, Mesp2, Mid1ip1, Mindy2, Mknk1, Mlst8, Msmb, Mycn, Myrip, Mzb1, Nap1l3, Ndufa8, Nkiras1, Nol3, Nr0b2, Nsmaf, Nsmce3, Oma1, Prol1, P3h4, Panx3, Parp2, Pbx1,
Phlda1, Pick1, Pigc, Pigyl, Pik3cg, Plekha4, Plekha6, Plpp5, Pnkp, Podxl, Polr1h, Polr2a, Ppm1g, Ppp1r11, Prcp, Prl3b1, Prl8a1, Prpf38b, Psma7, Psmc3ip, Psph, Psrc1, Ptcd2, Ptgdr, Ptpn20,
Qprt, Rbm39, Rbpj, Rcor2, Rdh16, Rdx, Rhcg, Rhod, Rhox5, Rimbp2, Rnase2b, Ror1, Rps20, Rrm1, Rrp1, Sack1f, Samd4b, Samd9l, Sar1a, Sardh, Sart3, Scrn2, Scyl3, Sdf2, Sftpd,
Shq1, Skic2, Slc13a4, Slc18a3, Slc25a44, Slc5a1, Smpdl3b, Snord47, Sod2, Spink1, Spock1, Spryd4, Sptb, Srp72, Srrm1, Srrt, Sugct, Synpr, Tagap1, Tbx6, Tcl1b4, Tent2, Tgoln1, Thap11, Tirap,
Tmc1, Tmem129, Tmem41a, Tmsb4x, Tnfsf10, Tpbg, Tpbpa, Tpbpb, Tpst2, Treml1, Trmt112, Tspyl4, Tuba1b, Tubb3, Tusc1, Ube2e1, Ubqln2, Ubr2, Uchl5, Unc119b, Usp21, Usp29, Utp15, Vdac2, Vkorc1,
Xk, Ythdf3, Zcchc10, Zcchc24, Zfp282, Zfp286it, Zfp30, Zfp418, Zp1

Down-regulated or lower (291):
Pabpc5 4930564B12Rik Anxa4 Dntt Prph Mmaa 2810404M03Rik Parl Slc22a8 Lrrc4 Arl8b Rab1b Cenpm Fzd10os Gabra6 Ankle1 Rfc3 Cct7 Nabp2 Ly6g6c Ednrb Adamts19 Npdc1 Mtx2 Lrrc66
Chrnb2 Map2k1 Clstn1 Prr9 Inpp5b Gripap1 Brms1l Psmb7 Hunk Gng3 Rpl37rt Krtap5-3 Mto1 D930002L09Rik Tmc6 4933421D24Rik Tmem236 5830448L01Rik Kcnj14 B230303A05Rik Ccdc97 Bri3bp Mgrn1 Itch Actb
Eif2a Pdyn Pkia Mid2 Nfatc4 C79490 Abhd17c Antxr2 Ehd1 Kcnab3 Dcpp1 Tlnrd1 Slc48a1 Anks1b Rnd2 Tmprss5 Sipa1 Cntfr Ca3 Slc1a4 Mad2l1bp Rbm3 Gm10710 Kank2 Slc35g3
Yeats4 Ube2g1 Gpn3 Rmdn3 Dazap2 Tube1 Fchsd1 Dapp1 Srp54a Ccdc32 Map1a Tcea3 5730410E19RIK Ccl9 Ddx20 B230219N05Rik Ttyh3 Slfn8 Dlg1 Ammecr1 Rasa3 Strn4 Nnat Adcy4 Mal
Cntnap2 Htr1b A130078K24Rik Cyp26a1 Cyp4a14 Coa8 Thsd7b Mindy3 Slc9a1 Atp6v0e Trdv2-2 Lrfn4 Ms4a15 Serpinb1a Arhgap36 Tmem147 AU021760 D5Wsu148e H2-Ea Lrrc2 Rps5 Mogs Alpk3 Cwh43 9230110I02Rik
Nop53 Wnt3a Arpc1a Gm5547 Tubgcp3 1700048M11Rik Ciao2a Sbk1 Serpina3k Ier2 Foxd2 Rpl35a Hgs Chpf2 Eme2 Prdm9 Pdha1 Prdm10 Lzts3 LOC100047957 Syt5 Prkn D630004N19Rik Ccdc88c Rras2
Rdh10 Rapgefl1 A530030E21Rik Zdhhc22 Susd4 Arhgdib Popdc2 Sf3b1 LOC101056011 Gm6176 Maged1 Tmem14c Bdkrb2 Foxf1 Hpx Sdccag8 A130006I12Rik Mrpl57 Tnpo2 Svep1 Wdr53 Osbpl1a H2-T13 Ap1b1 Rfx1
Pnliprp1 Rccd1 Fzd7 Smpdl3a Trim28 GM19558 Ctdspl Sptlc1 Prob1 Cyp2e1 Morc1 C030040A22Rik A430005L14Rik Naa38 Cdk2 Sik1 Coro1c Osbpl11 Cog4 Cdh10 Wdr62 Aprt 4733401D01Rik Actr2 Bax
Fam50b Micall1 AU021895 1700110I01Rik AW556556 Slc4a5 Mageh1 E130107B13Rik Ccna2 Synrg Smpd2 Rxrb Vac14 Rasl11b Chn1 Map7d1 Mirt1 Ace Mn1 Ppme1 1700001G17Rik Pcdhb6 Uox Ndufa9 Zfp469
Pja1 Dpyd 6430501K19Rik Lypd1 Brk1 4933405L10Rik Them7 Mtif2 Mak16 Stk10 Frrs1 Zfp607b S100a4 Pate4 Cavin3 Vmn2r129 Rnaset2b 4930428O21Rik St6gal1 Ephb6 Slc2a4 Glg1 Unc13b Paqr4 6030458A19Rik
Adm Nufip2 Pam16 AW061096 Hmces Panx1 Mc2r Zbtb40 Gm4274 Oit3 Papln Galc Sell Hvcn1 Arhgef25 3021401N23Rik Npc1 Fabp1 Edem1 Caps2 Pan2 Pgbd5 Dr1 Pars2 Lrrc42
Zfp7 Mcpt8 Rnf39 Basp1 4930540E01Rik Shisa7 BB086117 Trappc3 Crxos Ykt6 Exoc6 Iqschfp Actc1 Cyp2c29 1700120B22Rik Srgn

Gene set: Brucella suis (strain 1330)_mouse_macrophage cells_GDS4432_microbe:153
Study: GDS4432
